Gene set: Benoxaprofen-89 mg/kg in CMC-Rat-Liver-1d
Species: Rattus norvegicus
Database: Enrichr library DrugMatrix
Set type: genes differentially expressed in rat or human cells and tissues after a compound
Resource: https://ntp.niehs.nih.gov/drugmatrix/

Up-regulated or higher (276):
Tagln2, Slc16a1, Hectd1, Sdcbp, Cox7b, Slc6a13, Cstb, Mrps12, Enpp2, Eif5, Crot, Ywhah, Fads2, Ndufb11, Spc24, Psmb10, Ldha, Psmb3, Egfr, Cox5a, Tmem183a, Uxt, Etfb, Hspa8, Zfand6,
Cp, Akr7a3, Cpt1a, Ephx1, Rps11, Snrnp27, Mrps7, Slc25a20, Cpt2, Me1, Cdc42, Aldh3a2, Ca3, Cib2, Ptpn11, Cbs, Rpl10a, Eif2s1, Psma1, Cyp3a23-3a1, Rbbp6, Hsd17b2, Atp5po, Secisbp2l, Cr1l,
Hacl1, Apoa2, Ugdh, Enpp3, Hmgn1, Snrpel1, Cxcl1, RT1-Da, Mrps33, Nqo1, Gadd45a, Pts, Chordc1, Tm4sf4, Mrpl41, Tmem256, Gtf2h5, Rps20, Serpina3c, Bag3, Mgmt, Timm10, Acat1, Slc4a4, Nfe2l2,
Acadl, Lrpprc, Bola1, Psme1, Rps6, C9, Naxd, Slc25a30, Srsf5, Acox1, Pfdn5, Bckdhb, Ncln, Pgk1, Icam1, Xpo1, Suclg1, Hikeshi, Stmn1, Acaa2, Prdx1, Adh1c, Zfp36l1, Psme4, Npm1,
HIAT1, Tbce, Zfp260, Hibadh, Rab5if, Pcbp1, Erlin1, Pfdn1, Tmem176a, Retsat, Mterf4, Abcd3, Itih4, Atp5f1a, Rnpc3, Uqcrh, Immt, Pnpla2, Pdk4, Tmem147, Cmc1, Dctpp1, Ammecr1l, Ubqln1, Tubb5,
Ybx3, Mal2, C13h1orf115, Ldhal1, Alb, Ran, Eef1b2, Hspe1, Rps3a, Vnn1, Cavin3, Rpl35a, Atp5mc3, Marchf6, Pigr, Cmbl, Mrpl53, Pgrmc1, Pitrm1, Rbbp7, Mrpl28, Atp5pb, Pgrmc2, Ube2b, Glrx3,
Cltc, Rpl6, Mrps23, Pgam1, Adtrp, Rps17, Fth1, Mrpl30, Osgin1, Plbd2, Dnpep, Rack1, Stard7, Lypla2, Psmd2, Litaf, Mrpl17, Tmem208, Psma6, Hadh, Grpel1, Aldh6a1, Wbp2, LOC120102456, Gspt1,
Gstt3, Tcp1, Mtx2, Ndufb5, Lrp1, Napa, Cul3, Wfdc2, Psmc1, Acsl4, Txn1, Nudt7, Tfam, Pop5, Ube2l6, Sypl1, Fam120a, Crat, Aig1, Dnajc15, Ppcs, Adi1, Txnip, Plac8, Clu,
Rps8, Calm2, Dram2, Usp14, Rpl23, Sorbs1, Rpl32, Bnip3l, Mrpl14, Cxxc5, Acadm, Tmem150a, Fads1, Rnf10, Alad, Fabp1, Fabp7, Nploc4, Ndufa5, Stat3, Psmb7, UGT1A6, Enc1, Cdk1, Ephx2,
Cyp51, Hmgcs1, Psmd4, Cyp1a2, Rrm1, Mrpl16, Acsl1, Mrpl32, Acaa1b, Tsen34, Psmb4, Anpep, Gck, Tbca, Psma5, Babam2, Slc27a2, Map2k5, Ciao2a, Herpud1, Gars1, Tmem126a, Cnih4, Tm9sf2, C3,
C18h18orf32, Selenop, Ehhadh, Decr1, Cops6, Hp, Usp5, Sar1b, Plbd1, RGD1561181, Acadvl, C1galt1c1, Selenof, Eif2s2, Nup93, Ybx1, Cyb5a, Depp1, Vdac2, Lactb2, Syvn1, Bzw1, Hadhb, Tmem14c, Pex11a,
Tubb4b

Down-regulated or lower (324):
Nipsnap3a, G0s2, Ca5a, Azgp1, Lsr, Spp2, Smco4, Abcc6, Katnbl1, Pemt, Cmpk1, Vps25, Cd74, Itih3, Jtb, Tat, Plg, Nlrp6, Gchfr, Cyp7a1, Ccl6, Ostf1, Rida, Nherf1, Rnf19a,
Stbd1, Comt, Pdia4, Cebpa, Cfi, Acp2, Fetub, Dpyd, Mogs, Serping1, Use1, Cd302, Inhbe, Prxl2b, Tent2, Manf, Hspa5, Rnf139, Furin, Rpl10, RGD1565889, Cdo1, Sec22b, Serpind1, Pdia5,
Gamt, Sult1a1, Asgr2, Serpina11, Uox, Atp5f1c, Cyp3a18, Rab29, Dmgdh, Pon2, Tmed10, Smpd1, Pklr, Asgr1, Gstm1, Gsta3, Snw1, Eif4a1, Stac3, Baat, Gbe1, Ssna1, Nptxr, Serpina3m, Pxmp2, Npc2,
Sephs2, Ctsh, Cdc50a, Cyp2c11, Tgoln2, Glod5, Ugp2, C4bpb, Nnt, Dio1, Oaf, Urah, Prodh1, Spcs3, C1qb, Tmed2, Eif4e2, Scp2, Banf1, Dapk1, Qprt, Akr1c14, Tsku, Fasn, Vtn,
Amacr, Ccz1, Sec11c, Pdia3, Mgat3, Sdhb, Tacr1, Cldn3, Gc, Tram1, Slc37a4, Pkig, Cpb2, Derl1, Nrep, Vkorc1, Atosa, Gls2, Sec11a, Dgat2, C1qc, Rbp1, Arap1, Sult1e1, Abi1,
Nsdhl, Mtarc1, Prelid1, Pah, Papss2, Cyp2f4, Tmem205, Gldc, Lamp1, Dusp3, Arhgef19, Apoa5, Serpina3n, Mgst1, Tmed9, Cth, Abcb11, Nme2, Sdf2l1, Cops9, Rps15, Cyp4f6, Agxt2, Mgat4b, Nit2,
Gcgr, Tpt1, Cyp2a2, LOC120101643, Ddc, Sult2a1, Tspan12, Gdi2, Srd5a1, Ethe1, Pabir1, Acad8, Sod1, Fmo1, Mat1a, Akr1a1, Fmc1, Rnaset2, Khk, Pck1, Mpst, C4bpa, Capn15, Cideb, Dhtkd1,
Hao2, Serpini2, Slc25a3, Ghdc, Prph, Dnajc3, Mpnd, Avpr1a, Mbl1, Apoc1, Atp5mf, Copb2, Nudt4, Tln2, Enpep, Mrpl15, Eci3, Pdk1, Apoa1, HSD3B, Nipsnap1, Os9, Grhpr, Adora3, Serpina10,
Otc, Pttg1ip, Sc5d, Bkgd, Rcl1, Ndufb7, Prdx4, Uso1, Lamtor2, P4hb, Phlda3, Bsg, Stt3b, Uqcrc2, Hsd17b6, Dync1i2, Akr1d1, Rnase4, RGD1564906, Hrg, Ibsp, Nlgn2, Lcat, Vps51, Hmga2,
Pnp, Polg2, Ppp1r3c, Ppif, Bri3, Cd1d1, Mrps5, Smad5, Kcna2, Nme3, Upb1, Rpl39, Fbp1, Tfrc, Mpc1, Ssr2, Hnrnpk, Cope, Vegfa, Col18a1, Asic3, Ppa1, Csrp1, Iah1, Macrod1,
Abhd8, Sparc, Kdelr1, Pkdcc, Echdc2, Fmo5, Pecr, Nt5e, Copz1, Popdc2, Faap24, Cyp2c22, Mag, Timm8a1, Sumo3, G6pc1, Tsc22d1, Dmac1, Mmp2, Gabarap, Insig2, Rarres2, Mif, Pgap6, Dnase1l3,
Hand1, Kmo, Ttn, Cyp2c6, Acly, Sigmar1, Pacc1, Ndufv2, Sert1, Ndufb10, HIST1H4B, Arl1, Slc22a18, Abat, Stard10, Trir, Hoga1, Apcs, Mtarc2, Apoe, Gnmt, Dcxr, Bmp1, Atp5mc1, Maob,
Fgb, Hnrnpm, Lman1, C1qa, Yipf5, Ang, Ftcd, Slc22a1, Haao, Slc2a2, Chst10, Proc, Laptm4b, Tst, Cxcl12, Lipc, Prodh2, Alcam, Shmt2, Mcee, Myh9, Fahd2a, F5
